Organism: Homo sapiens
Source: Harmonizome dataset LINCS L1000 CMAP CRISPR Knockout Consensus Signatures
Set type: gene perturbation
Association: gene-gene associations by differential expression of gene A following perturbation of gene B
Measurement: gene expression by L1000 assay

Increased expression (250):
MMP1, TMEM158, GNG11, NID2, AMIGO2, IPO13, CILP, GNA11, PCP4, LRRC15, FST, SPINK1, THBS2, MOK, NUAK1, PLOD2, HSD17B2, SKIC2, SFRP4, PLAAT3, SCG5, CPB1, COMP, MBL2, CHAC1,
TFPI2, DACT1, MB, SCGB2A1, ZFPM2, NNMT, EXT1, ASPN, PTK2B, SNX7, ENPP1, MAP7, PLK2, CHGB, MRPL12, DGKZ, CTSD, APOC1, PDGFRA, COL10A1, PLN, PHACTR2, ANXA4, LMNB2, PLEKHM1,
MICAL2, PLXNC1, MCUB, SLC25A14, PEG10, TAGLN, SLC38A1, MFAP5, AHR, TGFB3, MLPH, EFHD2, ATP8B1, PPP1R1A, SPOCK1, RNPS1, LDOC1, ASRGL1, HEBP2, CHGA, G0S2, ALDH1A1, TM4SF1, TTR, DSE,
CYBA, NVL, REG1A, NOTCH2NLA, EML3, PLCXD1, TLN1, ISYNA1, AKR1C2, LAMP5, POLR2I, LOX, FZD2, VTCN1, SCAND1, LRP8, TFAM, AKR7A3, TNFRSF25, AKAP8, HDAC9, HAUS2, AKR1B1, TLE5, DEGS1,
ZNF160, GOLGA8A, DCN, GADD45A, ASGR2, CAMKK2, ATP5F1D, ZNF544, AURKB, ADAM9, PLEKHO1, PLCL2, COL6A2, ADO, TIMM13, SORBS2, ABHD14A, PDLIM3, TYMP, RCAN2, DCT, HTRA1, ZBTB20, NEUROD1, ELN,
PPP1R3C, LSP1, AKR7A2, BNIP3, SCGB1D2, CELP, SH3TC1, LXN, WTAP, AXL, CDCP1, ATP13A3, ARMCX1, SNAI2, CCL2, ZNF721, BSG, KIAA0930, NPTX2, ST18, TARDBP, SLC20A1, PHTF2, AKR1C1, ARHGAP29,
FBXW12, BGN, STS, GULP1, LOC283683, ZNF329, MYH11, AHSG, DPYSL2, PLPP2, PMP22, FAM114A1, CHST1, POSTN, PGRMC2, FGL2, GATA6, GUSBP3, SCGN, TOB1, PDE10A, INSM1, EPS8, ABHD17A, HK2,
USP13, PMM2, NXN, PAX6, ALB, GCHFR, LOXL1, CEL, ADAMTS1, DEPTOR, POLR2E, STEAP3, ITGAE, EHBP1L1, NAV3, INA, KRT7, RHOBTB1, ZNF91, DPYD, H2AZ2, GBE1, ALDH3A2, LIMD2, TGFB1,
CELA3A, LGR5, ANXA10, ESR1, PRKACB, LRP3, ERCC1, GREM1, BTF3P11, IRAG2, P3H2, SLC3A1, DDAH1, MBTPS1, PDGFRL, KLC2, MAD2L1, DACH1, CLGN, HOXB2, TLE2, TSPO, PDLIM7, HABP2, LGALS2,
MYBL1, SHB, METRN, RBM3, SLC4A2, COL9A2, SERPINF1, PHYH, H2AX, MAMLD1, CNPY3, PFDN4, PLIN1, CCR2, COL6A3, KRT19, SH3BP4, SPATA20, VCAN, SNRPG, COX17, APOB, PTP4A2, DIP2A, ATP2A3

Decreased expression (250):
AQP3, LAMP3, KRT14, RNF167, RGCC, S100P, SPRR1B, TUBB2A, XPO7, IFI27, TRIM29, KRT6A, PI3, HMGCS1, ALDH5A1, KRT5, TACSTD2, SCEL, TMEM100, KRT17, ANXA3, SLPI, AQP1, HOPX, PTPRZ1,
SERPINB5, TUBB2B, STOM, LY6D, SPRR2B, KRT1, KLK10, SYBU, IRS2, SPARCL1, IFI44L, CA2, S100A7, SIRT3, CHN1, CEACAM6, GPM6B, KLF5, KRT6B, SPRR1A, HSPA2, FGFR3, CARMIL1, KRT15, SORD,
NOLC1, DAXX, SERPINB4, PTCH1, TNFSF10, MCL1, MXI1, HSPA4L, CX3CL1, NEBL, NFATC3, H2AC6, DSC2, SERPINB3, MYBPC1, NTRK2, SLC16A1, PMP2, IFITM1, ARG1, CLCA2, ITM2C, SPRED2, BIRC3, KIFAP3,
POU4F1, FXYD3, RHCG, SCGB1A1, MSMO1, GLUL, CH25H, LCP1, ISG20, ID4, IFIT1, ERGIC2, KRT16, ITGA6, CSRP2, TRIM22, CHI3L2, LRP4, CTNNA1, CHPT1, ARAP2, ALOX5AP, ABLIM1, USP18, CASP7,
S100A2, AQP4, ABCG2, DSG3, GRAMD2B, TSPAN3, RALBP1, DIO2, LAMA3, RBMS1, SPINK5, MYO1C, IFIH1, A2M, MARF1, AHCYL1, EXOC5, UQCRC2, TAL1, FCGR3B, DSG1, DSP, TFAP2C, RANBP9, ZC3HAV1,
PKP1, EDNRB, S100A9, RGS1, YIPF6, RELB, LAMC2, ASXL2, PSAT1, MSX1, CDH1, NFIL3, DCTN4, SPRR3, ABHD4, WNK1, HSP90AA1, GPRC5A, OLR1, GM2A, ADAR, SLC4A1, PPP1R11, KRT13, CRABP2,
GABARAPL2, PRAME, BTN3A2, ANO1, CYP1A1, OXTR, ATP6V1C1, GNA13, TOX, STAT1, EIF5, TAOK3, DRC9, SAMD9, XBP1, SELL, HSPD1, B4GALT4, GAB2, CD53, DNAJA1, AP2B1, CLDND1, SEC62, PON2,
SIAH2, IL36G, TARBP1, LAMP1, MTUS1, MAPK1, MX1, SCNN1A, CCL18, SELENOP, LRIG1, AMZ2, ASAP1, CD81, BBOX1, SLC22A4, CETN2, GJA1, CSTA, SLC18A1, ESRP1, UNC13B, S100A12, BPGM, CANX,
SPTBN1, TFDP1, IRF7, GPR171, TPD52, C1QB, F8, CCL14, ANKRD13C-DT, TCF12, KLK6, HTRA2, EMC2, MAFB, KLK8, IGFBP2, FGFBP1, HEY1, CASK, NPL, ALOX5, MAPK13, FABP7, CLIC3, MS4A3,
SCRG1, ZNF750, LHFPL6, GSTA4, EGFR, RRAGA, CST7, WASF2, WIPI1, DLD, IFI16, ZNF267, RNASET2, ID3, C5AR1, ACSL6, FGF13, BANK1, IMPDH2, C8orf33, CXCL8, IFIT3, ANOS1, TPBG, DNAJB9

Gene set: NFKB1
nuclear factor of kappa light polypeptide gene enhancer in B-cells 1. This gene encodes a 105 kD protein which can undergo cotranslational processing by the 26S proteasome to produce a 50 kD protein. The 105 kD protein is a Rel protein-specific transcription inhibitor and the 50 kD protein is a DNA binding subunit of the NF-kappa-B (NFKB) protein complex. NFKB is a transcription regulator that is activated by various intra- and extra-cellular stimuli such as cytokines, oxidant-free radicals, ultraviolet irradiation, and bacterial or viral products. Activated NFKB translocates into the nucleus and stimulates the expression of genes involved in a wide variety of biological functions. Inappropriate activation of NFKB has been associated with a number of inflammatory diseases while persistent inhibition of NFKB leads to inappropriate immune cell development or delayed cell growth. Two transcript variants encoding different isoforms have been found for this gene. [provided by RefSeq, Sep 2009] (NCBI Entrez Gene Database, 4790)
Link: https://ncbi.nlm.nih.gov/gene/4790
